# CPC006 TYKNU 6H-phorbol-12-myristate-13-acetate (pma)-10.0

Organism: Homo sapiens
Source: Enrichr library LINCS L1000 Chem Pert
Set type: genes differentially expressed after treatment with a drug or compound
Resource: https://clue.io/

Up-regulated or higher (91):
- ABCA5 (ATP binding cassette subfamily A member 5)
- ACTG1 (actin gamma 1)
- ADA (adenosine deaminase)
- ADCYAP1 (adenylate cyclase activating polypeptide 1)
- ADH5 (alcohol dehydrogenase 5 (class III), chi polypeptide)
- ADRA2A (adrenoceptor alpha 2A)
- ADRA2B (adrenoceptor alpha 2B)
- AGL (amylo-alpha-1,6-glucosidase and 4-alpha-glucanotransferase)
- ALDH18A1 (aldehyde dehydrogenase 18 family member A1)
- ANKRA2 (ankyrin repeat family A member 2)
- APOE (apolipoprotein E)
- APPBP2 (amyloid beta precursor protein binding protein 2)
- ARFRP1 (ARF related protein 1)
- ARHGEF7 (Rho guanine nucleotide exchange factor 7)
- ARID5B (AT-rich interaction domain 5B)
- ASB4 (ankyrin repeat and SOCS box containing 4)
- ATP2B2 (ATPase plasma membrane Ca2+ transporting 2)
- ATP6V0A2 (ATPase H+ transporting V0 subunit a2)
- ATXN10 (ataxin 10)
- AURKA (aurora kinase A)
- BABAM2 (BRISC and BRCA1 A complex member 2)
- BBX (BBX high mobility group box domain containing)
- BCKDK (branched chain keto acid dehydrogenase kinase)
- BCL10 (BCL10 immune signaling adaptor)
- BCLAF1 (BCL2 associated transcription factor 1)
- BEND5 (BEN domain containing 5)
- BRD2 (bromodomain containing 2)
- C5 (complement C5)
- CA4 (carbonic anhydrase 4)
- CARMIL1 (capping protein regulator and myosin 1 linker 1)
- CBX3 (chromobox 3)
- CD58 (CD58 molecule)
- CDC25B (cell division cycle 25B)
- CEP83 (centrosomal protein 83)
- CERS4 (ceramide synthase 4)
- CFH (complement factor H)
- CLCNKB (chloride voltage-gated channel Kb)
- CLEC4A (C-type lectin domain family 4 member A)
- CLTB (clathrin light chain B)
- COLGALT2 (collagen beta(1-O)galactosyltransferase 2)
- CORIN (corin, serine peptidase)
- CST8 (cystatin 8)
- CTBP1 (C-terminal binding protein 1)
- DERA (deoxyribose-phosphate aldolase)
- DNAH6 (dynein axonemal heavy chain 6)
- DPM2 (dolichyl-phosphate mannosyltransferase subunit 2, regulatory)
- DYNLL1 (dynein light chain LC8-type 1)
- EDEM3 (ER degradation enhancing alpha-mannosidase like protein 3)
- ELP4 (elongator acetyltransferase complex subunit 4)
- EMC7 (ER membrane protein complex subunit 7)
- EPHA3 (EPH receptor A3)
- FAS (Fas cell surface death receptor)
- FBXL6 (F-box and leucine rich repeat protein 6)
- FMO2 (flavin containing dimethylaniline monoxygenase 2)
- FRS2 (fibroblast growth factor receptor substrate 2)
- GLI2 (GLI family zinc finger 2)
- GPATCH8 (G-patch domain containing 8)
- GPC4 (glypican 4)
- HDAC6 (histone deacetylase 6)
- HEMK1 (HemK methyltransferase 1, mitochondrial release factors N(5)-glutamine)
- ICOS (inducible T cell costimulator)
- IFNA2 (interferon alpha 2)
- IL6ST (interleukin 6 cytokine family signal transducer)
- ILK (integrin linked kinase)
- ITGA2B (integrin subunit alpha 2b)
- LOC100287387 (uncharacterized LOC100287387)
- LOXL1 (lysyl oxidase like 1)
- LSM14A (LSM14A mRNA processing body assembly factor)
- MAP2K2 (mitogen-activated protein kinase kinase 2)
- MEIS3P1 (Meis homeobox 3 pseudogene 1)
- MT1G (metallothionein 1G)
- MTMR7 (myotubularin related protein 7)
- NARS1 (asparaginyl-tRNA synthetase 1)
- NBR1 (NBR1 autophagy cargo receptor)
- NCR3 (natural cytotoxicity triggering receptor 3)
- NPHS1 (NPHS1 adhesion molecule, nephrin)
- NPHS2 (NPHS2 stomatin family member, podocin)
- PPP1CC (protein phosphatase 1 catalytic subunit gamma)
- PRKAR1A (protein kinase cAMP-dependent type I regulatory subunit alpha)
- PRKCI (protein kinase C iota)
- PTK2B (protein tyrosine kinase 2 beta)
- RAP1GAP (RAP1 GTPase activating protein)
- SLC35A1 (solute carrier family 35 member A1)
- SMC1A (structural maintenance of chromosomes 1A)
- SPAG7 (sperm associated antigen 7)
- SPR (sepiapterin reductase)
- SYK (spleen associated tyrosine kinase)
- TBC1D31 (TBC1 domain family member 31)
- TP53 (tumor protein p53)
- UTP14A (UTP14A small subunit processome component)
- WNT7A (Wnt family member 7A)

Down-regulated or lower (46):
ABCE1, AGGF1, AGPAT3, AGPAT4, AMOT, AREG, B4GALT7, BRD4, CASKIN2, CCND2, CDT1, CEP290, CHRNG, COL11A2, CXXC1, CYLD, CYP1A1, CYP1A2, DPH2, DTX2, FBLN2, GH1, GRM1, IFNW1, IGF2R,
JMJD7, KEL, KLHL20, LDB3, LHFPL6, LILRA6, LSM14A, MYO1F, NFIB, NPAS2, P2RY14, PIP4K2A, PPIL2, PPP1R12B, PPP1R13B, PPP2R5D, PTPN21, RAD9A, RBCK1, SNHG20, ZNF148
